Organism: Homo sapiens
Source: Enrichr library Table Mining of CRISPR Studies
Set type: hits from tables of published CRISPR screens

Genes (18):
- GAPDH (glyceraldehyde-3-phosphate dehydrogenase)
- IGF2 (insulin like growth factor 2)
- LDHA (lactate dehydrogenase A)
- MCT1
- MCT4
- MFN1 (mitofusin 1)
- NRF1 (nuclear respiratory factor 1)
- NRF2
- PKM (pyruvate kinase M1/2)
- PPRC1 (PPARG related coactivator 1)
- SLC25A12 (solute carrier family 25 member 12)
- SLC25A33 (solute carrier family 25 member 33)
- SLC2A1 (solute carrier family 2 member 1)
- SLC2A2 (solute carrier family 2 member 2)
- SLC2A3 (solute carrier family 2 member 3)
- SLC2A4 (solute carrier family 2 member 4)
- TFAM (transcription factor A, mitochondrial)
- TOMM20 (translocase of outer mitochondrial membrane 20)

Gene set: Pcr primers used, PMC6770491 (Table1)
Study: PMC6770491
